Organism: Homo sapiens
Source: Enrichr library LINCS L1000 Chem Pert
Set type: genes differentially expressed after treatment with a drug or compound
Resource: https://clue.io/

Up-regulated or higher (172):
ABCA1, ACADVL, ACKR3, ACSF2, ADH1C, AKR1C3, ALOX5AP, AMACR, ANKRD10, ANXA4, AOC1, ARHGEF12, ASAH1, ATP9A, AUTS2, BNIP3L, BTG1, C1orf115, C1RL, CAPG, CAST, CAT, CCNG2, CDC42BPA, CDH17,
CEACAM6, CFB, CHMP2A, CLCA1, CLIC5, COLEC12, CPM, CRIP1, CTSH, CYP4B1, DDAH2, DDX17, DEFB1, DEPP1, DNAJB2, DTX4, ECHDC2, EFNA1, EPAS1, ERBB2, ERBB3, F13A1, FAM107A, FBLN1, FBN2,
FCGBP, FGFR2, FMO5, FOXO4, FTH1, FUCA1, FXYD3, GABARAPL2, GLRX, GOLPH3L, GRAMD2B, GRN, GSDMB, GSN, H2AC25, H2AC6, H2BC5, HBP1, HES1, HLA-B, HLA-C, HLA-E, HMGCL, HMGCS2, HMOX1,
HPGD, HSD17B4, IDH1, IFI27, IFI6, IGBP1, IL1R1, INAVA, ITM2C, KDM3A, KDM5A, KLF5, KLHL24, KLHL9, KRT20, KRT23, KRT7, MAOA, MTSS1, MVP, MXI1, NDRG2, NOP53, NUPR1, ORAI3,
PAPSS2, PBLD, PBX1, PBXIP1, PDCD4, PDZK1IP1, PERP, PIK3C2B, PIK3R1, PLPP3, POLD4, PON2, PPFIBP2, PPIC, PPL, PROM1, PROS1, PRR15L, PRSS8, PTPRK, QPCT, RAB13, RAB40B, RAB9A, RBKS,
RNASE1, RPL31, RSRP1, S100A8, SAT1, SCGB2A1, SELENBP1, SELENOP, SESN1, SH3BGRL, SH3YL1, SI, SIDT2, SLC26A2, SLC26A3, SLC2A10, SLC44A4, SLC4A4, SOX4, SPINK1, ST6GALNAC2, SUCLG2, SULT1A1, TACC2, TLE1,
TMC5, TNFSF10, TPP1, TRIM2, TSC22D3, TSPAN12, TSPAN3, TSPAN7, TST, TTC3, TTC39A, TXNIP, UBL3, UCP2, VEGFA, VWA5A, WDTC1, WIPI1, WLS, YPEL5, ZKSCAN1, ZNF277

Down-regulated or lower (128):
PBK, MRTO4, UBE2S, SYNCRIP, GINS1, CPE, HMGB2, CSE1L, SPARC, NME1, POLD2, CCN1, ABCE1, LBR, HSPD1, CDKN3, NOLC1, CENPU, CD320, ECT2, AGPAT5, MCM4, PTGS2, DKK1, DHRS2,
EGR2, NMU, LEF1, SFRP1, NIBAN1, BOP1, SRM, MCM10, BIRC5, C1QBP, RAD51, OIP5, GCH1, ELOVL6, PAICS, UBE2C, IER3, HMGCS1, CHEK2, GLIPR1, SLCO3A1, BYSL, FEN1, FN1, PPAT,
DPH2, TMEM158, ADO, RFC5, LRP8, CDC25A, MCM7, CACYBP, VRK1, ASF1B, RRS1, COL15A1, RRP15, ELK3, AURKA, ATAD2, FABP5, ALDH1A3, TMPO, CCNA2, CCP110, SKP2, HSPA8, GINS2, CKS1B,
FSCN1, SLC20A1, CDC6, GAL, CDC20, TRIP13, TACC3, CXCL8, SEH1L, PLN, TIPIN, CDCA4, LOXL1, PHLDA1, NOP16, RFC3, CXCR4, SHCBP1, DDX21, EXO1, AKR1B1, SH2B3, MCM3, DTL, CDK1,
IFRD2, CEP55, FST, MOXD1, MYBL1, BRCA1, SNRPD1, TFAM, MAD2L1, CHEK1, ODC1, FOSL1, COL10A1, PHLDA2, CEMIP, EEF1E1, HPRT1, PNP, MYBL2, NETO2, UPP1, DUSP6, NCAPG, TYMS, PPIF,
RRM2, PLK1, CDCA3

Set: LJP005 HT29 24H-PLX-4720-10
